Increased/decreased drug resistance in KMS-28BM, selinexor 40.0 nM
Homo sapiens, BioGRID ORCS

Hit genes with a positive lfc show increased resistance to selinexor|Hit genes with a negative lfc show increased sensitivity to selinexor

Cells: KMS-28BM (Lymphoma or Leukaemia Cell Line)
Setup: Drug Exposure, 28 Days, selinexor 40.0 nM
Phenotype: response to chemicals
Library: Brunello (human) (CRISPRn, knockout, Cas9)
Format: Pool, positive and negative selection
Genes scored: 19115
Analysis: CRISPRBetaBinomial
Hit criterion: Score.2 (p-Value) < 0.01
Study: Kwanten B (2023), PMID 36731340

Hits (230):
TSLIG2 TAF7 DDX56 HERC1 MUC12 FUT7 ZNF80 TSC2 PITX1 ZHX1 YIF1B MIB2 STUB1 TM2D2 SEC31A OR4F5 GZF1 CSF1R ERVV-2 MPIG6B CDV3 GOLGA7 KIAA0753 PALS2 FAAP20
HAT1 SLC10A5 RGS11 RCC2 QSOX1 GPATCH8 RXRA OR5V1 FNDC4 CMPK2 GLB1 SNAP91 ZNF625 CREB5 ZNF784 HEXIM2 NFKBIA OR2AP1 MAP1LC3B ELMOD3 ARHGAP35 C1QTNF6 SLIT2 PNMA5 TMEM63C
SYCP1 EDRF1 H2AC11 TRPM6 GNG13 FOXO4 ATP4B LNX2 ZNF219 CTCFL SERPINB9 CREG2 MVB12B TCF25 GLO1 PAK3 RABL6 PHTF2 RGS14 SDHAF1 LY75 PRY2 VWC2 NPHS1 ANKRD35
MOCS2 ORM2 FRAS1 C15orf32 MLC1 TRAPPC12 B3GNT8 TSPY4 CETN2 LZIC SBSN FREM3 CCL4 SULT1C3 OR2S2 REPS1 IQCC PALLD MAVS XKR9 CYB5B PRSS37 OR2B11 KIAA1755 OR1J4
EEFSEC EIF4B TSPAN32 TMEM158 GPR119 PLEKHD1 ZBED4 SLC16A11 BORCS7 ELK3 HOXC6 MAGEB3 STS CCDC80 KIR3DL2 PTBP3 MBD2 INPP4A ABHD8 EHBP1 AGL MAN2C1 ABCC1 CFAP263 MPHOSPH8
C2orf68 AMIGO2 TBC1D10A GJA10 FNDC8 ATF3 TNN TRIM49B CXorf66 SPAG9 VSTM2L ANKFN1 C5AR1 MUSK LIPF MAP3K12 BOLA2 HOXB8 NALF2 SACK1D NLRC5 POLR2J2 GAMT SPATA7 IRF7
NRTN XKR7 MAFK CAPN6 UQCC5 FXYD4 CRHR1 SVBP MAGEE2 MT1X SLC47A1 PTPRO PAN2 TMEM165 LILRB5 SGPL1 KRT86 TBC1D4 XPNPEP2 BRPF1 IDH3G AQP12B HSBP1L1 WDFY4 LRRC63
TMEM101 OCA2 SCOC PSMB10 AMER1 DCAF17 UBE2A C1orf216 TRPT1 SMNDC1 C9orf40 MCU PMEPA1 LRRC32 NECAB1 C16orf78 IFITM5 ITGB6 SPRED3 SLC22A31 GOLIM4 TNXB OMP ATL1 CFAP100
CDH7 GPR52 SKP2 COPS9 PLA2G4E TRIM29 COMMD7 POLE3 ABITRAM FYB2 HNRNPF TXNDC5 OR4M2 MAGEB4 WDR37 SNX16 TVP23C-CDRT4 AOC1 ZNF740 PDCL PLBD1 SFMBT2 ZRSR2 MLST8 UBE4B
BAMBI BCOR B3GAT3 UBP1 ASB8
